Adrb1 mutation, beta1-Arg389 mouse GSE11887 sample 1268
Mus musculus, Enrichr library Gene Perturbations from GEO

Study: GSE11887
Set type: genes differentially expressed after knockdown, knockout, mutation or overexpression of the named gene
Resource: http://www.ncbi.nlm.nih.gov/geo/

Up-regulated or higher (380):
Uchl1, Saa3, Siah2, Fxyd5, Ifi211, B930093H17Rik, Plcxd2, Septin5, Crlf1, Clec4a3, Plk2, Scpep1, Ctnnal1, Tmem45a, Cfi, Tent5a, Cmip, Atf5, Fcer1g, H2ac23, Ctss, Mt2, Gm13889, C130015C19, Gsta1,
Pycr1, Cfp, Prss23, 2200002D01Rik, Gpr153, Casp4, Ccl6, Msl3, 2900046L07Rik, Dusp18, Creb3l1, C3ar1, Plek, Actn1, AA409368, Myc, Nupr1, S100a10, C430003N24Rik, Gm2a, Sox18, Enkur, Col5a2, Laptm5, Ccl7,
Akip1, Ifi202b, Nmrk2, Klk1b5, Pacrg, Gfpt2, Myl7, Slc7a5, Igfbp4, Plekho1, D530037H12Rik, 2310016G11Rik, Socs3, Lcp1, AW555355, Trps1, Ccr1, Fcgr1, BB211804, Cxcl16, Sod3, Slc15a3, Srxn1, Timp1, Postn,
Cd9, 3930401B19Rik, Cd48, Fgl2, Lrrc52, Rcan1, Ucp2, 2610028H24Rik, AU015263, 2900052N01Rik, Gm6756, Ywhaz, Dusp5, Arhgdig, 1200015M12Rik, C1qc, Serpina3n, Fn1, Uap1, A130012E19Rik, Ccl2, Zdhhc2, Olfml2b, Alpk3, 1110046J04Rik,
Pgam1, Sdf2l1, Ctsc, Lman1l, AA407881, C4b, Aldh18a1, Dio2, P2ry6, Crlf2, Mafb, Cilp, Nppb, AI605517, Ear12, Pakap, Enah, Dyrk2, Edem1, Ifi204, Clec4n, Tgfb3, Cenpf, Lrrc59, Aqp4,
Lcn2, Tmem176a, Gm9925, Serp1, Ifi30, Nuak1, Baz1a, St3gal5, Amy1, Ndrg4, Asns, Derl3, Shisa4, Ms4a6c, Zfp770, Map3k6, Phgdh, Pcolce, Pabpc1, Fbxl16, Phlda3, Emp3, Col1a1, C3, Thbs1,
Gda, Cdv3, Cd74, Spp1, C1qa, Ppbp, Ms4a6d, Mmp12, Slc16a7, BC023969, Resf1, Col3a1, Gas2l3, Cdh22, Cd52, Arhgap6, Itgb2, Klhl13, Dnajb14, Tubb2b, GM19420, Tmem100, Csf2rb2, Eif1a, C5ar1,
Rhou, Fhl1, H2-Aa, Prg4, Nfil3, Mcf2l, Col1a2, Adgre1, Glipr1, Aldh1a2, Fgf18, Ugdh, Gars1, 5830427D02RIK, Homer1, Cd24a, Col6a3, Osmr, Svep1, Slc51a, Lbp, Cxcl13, Serpinh1, A4galt, Fcgr2b,
Nppa, Rpp25, Dzip1l, Ms4a7, Abra, Manf, 4732423E21Rik, Olfml3, Ch25h, 5830474E16Rik, AI593442, Mthfd2, S100a4, Fcgr3, Tyrobp, D14Ertd725e, Uck2, Nudt4, Synpo, Tlr4, Srpx, Trim47, Lrrc8a, E030024N20Rik, Vim,
P3h2, Tnfaip6, Hs6st3, Eppk1, Dse, Ncf4, Chac1, Tmem119, E430024C06RIK, Frzb, Atg13, Pla2g5, Rasgef1b, Cd53, Hmox1, Slc3a2, Mfap4, Gpm6b, Calu, Rtl3, AU019559, Basp1, Evi2a, S100a11, Sftpc,
Sprr1a, Ctsz, Sh3gl2, Sulf2, H2-Ab1, 4932414N04Rik, 2700079J08Rik, Gpx3, Pak3, Bambi, Sfrp1, Cysltr1, Bgn, Ppy, Hccs, Pira1, Ms4a6b, Cks2, 5830411K21RIK, Kif5b, Ttll7, D3Ertd740e, 1200016E24RIK, Prr13, Pdia4,
Apod, LOC100505062, Rtn4, Alox5ap, Sh3bgrl3, Tmprss13, AA407107, Tlr8, Tlr1, Meox1, C1qb, Cdkn1a, Fam107a, Dap, Cybb, Cd14, Sfrp2, Noct, 2900092N22Rik, Pabir2, Coro1a, Apoc2, Grk5, Cdo1, Cxcr6,
Serpinb1a, Pde3b, Ccl12, Creld2, Ccl9, Ccna2, Tnc, Shb, Tuba1a, Cand1, Ccn2, Cd68, Fpr2, 9130004J05Rik, Tgfb2, Heg1, Medag, Irs1, Bmp2, Cd44, Egln3, Panx1, A130040M12Rik, Gpr34, Hspa1l,
Rad51b, Tspo, Npl, Hck, Ccl8, Hp, Pam, Chi3l1, Hycc2, Rgs2, Vsig4, 2610028L16Rik, Pirb, Fstl1, Pdpn, Tnfrsf12a, Dct, Col15a1, Ifitm10, Tubb5, Trib3, 9030425L15Rik, 2900072G11Rik, LOC100504898, B430007K19RIK,
Sars1, Lims2, Krt18, Popdc3, Klf10, Clec4d, Ell2, Lpar3, Zbtb16, Serping1, Jpt2, Gdf15, Wfdc17, Mfap5, Thbs4, Krt80, Ifi27l2a, Stbd1, Grin2c, Man1a, Scgb1a1, Serpine1, Mtss2, H2-Eb1, Lgals3,
Ltbp2, Col14a1, Serpine2, Slc41a2, Lypd6b

Down-regulated or lower (219):
Acad12, Inppl1, Aldh4a1, Mid1ip1, Hlf, Asb10, Acads, Fah, Mrpl9, Lonrf1, Inmt, Doc2g, Pex7, Ccnl2, Aldob, Gchfr, Ivd, Egfl7, Gypc, 2810416G20Rik, Polr1e, Lrrc4b, Zfand1, AW549877, Phlda1,
Tmem51, Hadh, Per1, Bcl6b, Ehhadh, Nnt, Sirt3, Maob, Dnajc28, Jun, Wif1, Dbp, Rab24, Anapc16, Dnajb1, 6720475J19Rik, Efemp1, P3h4, Stc2, 1600020E01Rik, Angpt1, Ddit4, Lmcd1, Hsd11b1, Asb5,
Pkia, Lamb3, Trub2, B3galt2, Tmem14a, Pah, Mylk4, Suclg2, Bhlhb9, Echdc2, Chkb, 2010320M18Rik, 2900057H02Rik, Fbp2, Hadha, Phyh, Dhrs4, 2310040G24Rik, Gatd3a, Frem2, Egflam, Echdc3, Pfkfb1, Ift81, Med20,
Tcap, Nudt16l1, Hs3st5, Uqcc5, Il15, Kcnv2, Tbc1d10c, Klra3, Pmpca, Rpusd4, Ppcs, Acat1, Pxmp2, Cirbp, Lmo2, Pik3ip1, Igfbp3, Ppil1, Tef, Retsat, Adhfe1, Slc27a1, Rcc1l, Pccb, Iigp1,
Nampt, Lrp11, Bik, Dgat2, Rsrp1, Smco4, Errfi1, Upk3b, Kyat3, Vegfc, Klf2, Ccdc117, B330016D10Rik, Dbt, Dancr, 5033430I15Rik, Oat, Gm2897, Mcat, Dpep1, Spdyaos, Rit1, Lncpint, Gm3373, Dhodh,
Myom2, Slc25a34, Gm16316, Gdf10, Dmac2l, Bex1, Ctf1, Orc5, Fos, LOC100045796, Cdkn1c, Cabcoco1, Acot1, Msrb2, F3, Gm19277, Ciart, Tcta, Adig, Psap, Penk, Actr3b, Pink1, Gsta3, Adamts1,
Fign, Pank4, A530016L24Rik, Gnb3, Hmcn1, Lgi1, Mrps25, Prkab2, Klhdc1, Kbtbd3, Acad8, H2ac25, Alad, Prpf19, Abhd1, Ech1, Agtr1a, Tmod4, Slc36a2, Cyp4b1, Aqp1, Plcd3, Ccl11, Ldhd, Nherf4,
Gcdh, Wnk4, Coq2, Rgcc, Snai3, Decr1, Gm15972, Cadm4, Phyhd1, Usp54, Sh2d4a, Bckdha, Mboat2, Adipoq, Acad9, Arhgap9, L3hypdh, Echs1, Apold1, Hes6, Plet1os, Foxred1, Plscr2, Cd83, Gpsm1,
Fbxo9, Hsdl2, Trap1, Entpd5, Asb14, Npm3-ps1, Taf1a, Ano10, Gm16793, Dynll2, Gm8801, Cep43, Mttp, Hsd17b8, Nrarp, Smim5, LOC100502705, Gpr22, Sh3rf2
